Set: LY-255582
Species: Homo sapiens
Database: Enrichr library LINCS L1000 Chem Pert Consensus Sigs
Set type: genes differentially expressed after treatment with a drug or compound
Resource: https://maayanlab.cloud/sigcom-lincs/#/Download

Up-regulated or higher (243):
ABCC4 ACKR1 ACSL4 ACTC1 ACTG2 ACTN1 ACTN4 ADARB1 ADGRF5 ADH1B ADO AKAP12 AKAP8L ALOX5 AMPD3 ANK2 ANKRD10 ANKRD27 AOC3 APOD AQP3 ATP2A3 BCAM BCAT1 BICC1
BMI1 BRD4 BST2 BTBD3 C1QA C1QB C1R C7 CAV1 CAVIN1 CCL19 CCL5 CCN2 CCNE2 CCNG2 CD320 CD93 CDC42BPB CELF2 CENPB CFH CHL1 CHST2 CILP CKM
CLGN CLIC5 CLIP2 COMP CRIM1 CRISPLD2 CSF2RB CTSA CXCL11 CXCL13 CXCL2 CXCL9 CYFIP2 CYP51A1 DCN DEPP1 DES DHCR24 DHCR7 DLD DNAJA3 DPEP1 DPYSL3 DUSP5 DUSP7
EFNB2 EHBP1L1 EIF1AY ELN EMILIN1 ENAH EPPK1 ETV5 EXT1 FABP4 FASN FBLN2 FBXW2 FDPS FHL1 FLNA FLNC FOXN3 FPGS FSCN1 G0S2 GAS1 GATM GBP1 GEM
GIMAP6 GJA1 GLS GPX3 GREM1 HMGCS1 HOPX HS2ST1 HSPA2 ID4 IFI6 IFITM1 IFRD2 IGFBP5 IGLL1 IL7R IPO13 IRS1 ITGA4 ITGA6 ITGA8 JAG2 JCHAIN JUP KANK1
KANK2 KAZN KIF14 KLF11 KLHL21 KLHL41 LAMP3 LGALS3BP LHFPL6 LPCAT1 LPIN1 LPL LSS LTBP3 LYPD1 MALL MAPK1IP1L MEIS2 MFHAS1 MGLL MMD MN1 MRPL12 MTCL1 MXRA7
MYCBP2 MYH11 NACC2 NCOA2 NFIB NID2 NINJ2 NSG1 NUP210 NXN OSBPL10 PCK1 PDLIM3 PDZD2 PFKFB3 PKD2 PLAT PLEKHM1 PLIN1 PLN PLXNB2 PLXNC1 PNMA1 POLR1D POMZP3
PROM1 PTGIS PTGS2 PTP4A3 RBP1 RNF144A RRAGD SCD SCUBE2 SCYL3 SDC1 SEC14L1 SERPINE2 SLAMF7 SLC38A1 SLC7A1 SLC7A8 SLIT2 SMTN SORBS1 SORL1 SPARCL1 SPRED2 SPRY1 SPRY2
SPTBN1 SQLE SRPX STK10 SUCO SVIL SYNJ2 SYNM SYNPO TAGLN TGFB1 TGFB1I1 THAP11 THBS1 TIMM17B TIMM9 TNFRSF17 TNFRSF25 TNK2 TNS1 TPM2 TPM4 TRIB2 TRIP6 TSPAN12
TSPAN4 TSPAN8 TSPYL5 TUBA4A UGDH UPK3B USP12 VCAM1 VCL VPS37B VWF XK YTHDF1 ZCCHC14 ZMIZ1 ZNF185 ZNF512B ZZEF1

Down-regulated or lower (246):
KRT18, CTSB, SNAP25, TGFBR2, HMOX1, RPS25, LMO4, APLP2, SPP1, ANXA5, NTS, PTGES3, SPIB, UFC1, GDI2, SLC26A3, FAF1, TRAF3IP2, IKBKE, FAR2, MYBPC1, MORF4L2, GASK1B, CD99, PCLAF,
PSMC3, CMPK1, HAUS4, SCD5, YBX3, RBBP7, EYA2, OPHN1, MRPL22, PSMB3, TNFRSF11B, HHEX, ELAVL4, ZG16, SYT1, CXADR, SERPINA3, ORM1, AHNAK, CARTPT, MOCS2, SSR4, CTPS2, SERPINA1, HAPLN1,
ID3, ECHDC2, RPL29, KRT19, ESR1, FGB, SELENOP, LILRA2, UBL5, ERGIC3, RPS5, NPM1, CD9, RNASET2, PLAUR, SCAMP1, TACSTD2, CTNNA2, GABRP, TP53I3, SLIT1, ANXA11, MRPL42, EIF3H, MT1F,
RPL35, TFF3, PMAIP1, CLCA4, RGS10, COX4I1, CHI3L2, GLIPR1, GULP1, GNLY, EIF6, BBS4, KRT81, AHSG, ZNF365, DAD1, HOXC6, CD1E, EMX2, PRKAG1, CTNNB1, COX6B1, S100A10, MMP1, GNAS,
SERPINB6, TOB1, CDC42, ATG3, MAP2K6, ANXA1, SERPIND1, CDH1, DAZAP2, TPD52L1, CDC123, TFF1, GOLM1, SERPINF1, ADAM28, NNMT, EAPP, PCSK1, PRNP, NTRK2, STEAP1, RAB25, ST14, HAMP, KRT6A,
NPY, HAL, SLC2A3, PRAME, RAD23B, OFD1, PON2, TEX10, ATP5MG, GNA13, MSX1, ARPC3, PDCD4, LGALS1, PFDN5, ASCL1, UBE2A, SPR, VAMP8, NRGN, CES1, RPS9, PDE4B, RALB, BEX1,
APOA2, OCA2, TLR4, UGT2B15, TAF15, BAZ1A, ID1, SHTN1, APOC2, SORD, SCP2, CDK7, PLP1, CPS1, HLA-DMB, TF, SH3GL3, GPM6B, PIH1D1, NDP, PGR, QPCT, MYL6, CLDN8, UFD1,
KBTBD11, SESN1, CFAP20, KRT7, RGCC, SDC2, PRKACB, STMN4, PRSS21, ITIH2, TMEM176B, EPCAM, GABRB1, FGG, SPDEF, PON3, WASHC4, GRHPR, EDN3, NME5, RNF41, RHOC, ATP5F1C, NLRP2, TMEM176A,
STAP2, BLNK, HERPUD1, ANXA2, ZDHHC17, TSHR, RLN1, PEA15, ALDH1A2, ANG, AK2, PLOD2, NAT2, CD1B, DDIT3, LTA4H, APOA1, SI, KRT15, ABCG2, REEP5, PLCB1, GRIA2, F13A1, HSP90B1,
RAB13, SPINK4, EXOSC4, S100A7, TUBB, LDB2, NUPR1, STMN2, MMP11, PAPSS1, SCGB2A1, FGA, KLF6, HINT1, KRT8, ETNPPL, APOB, CLTB, DCT, IGSF1, COPS7A
